A-Vietnam-1203_CIP048_RG3-2004(H5N1)_7Hour_None_GSE43203
Homo sapiens, Harmonizome dataset GEO Signatures of Differentially Expressed Genes for Viral Infections

Study: GSE43203
Link: http://www.ncbi.nlm.nih.gov/geo/query/acc.cgi?acc=GSE43203
Set type: virus perturbation
Association: gene-virus associations by differential expression of gene following viral infection
Measurement: gene expression by microarray

Increased expression (300):
FBLN5, MARVELD2, USP40, POU5F1P3, PRRT2, TMEFF2, POU5F1, PRSS2, NPHP1, FGF7, DNAH12, SPACA9, RAB2A, LOC100289045, BBIP1, AKT3, ITGB1BP2, LINC02880, NMRK1, ATF7IP2, MORF4L2, GINM1, FNDC7, TAS2R7, TP53TG1,
S100Z, PAK4, TMEM218, ADH6, IFIT1, CFAP300, MPIG6B, OSM, LOC642852, KRTDAP, GMCL2, H2AC7, FOXD4, CHP1, POTEB, CFAP53, PTP4A1, LOC100506473, FGD5-AS1, KRT24, MAGEA5P, SLPI, DRC7, PNLIPRP1, ACTA1,
LDB3, AGER, RUNX1, SELENOW, LINC02901, OTUD6A, SEC62, OASL, B3GALT5-AS1, LASP1NB, MOSMO, MYO1G, SSBP4, LST1, TTC7B, KRT15, MTA1, IMMP2L, NAA50, DPH5, GJD4, GTF2IRD2, IL4, ZP3, RPL29,
FBXL13, AP1S2, DGCR6L, FAM81A, ACAP3, GFRAL, C6orf89, KIF9, IGF2, CRYBB2, PDCD2, LOC100129434, GNA12, C1D, GCOM1, SCGN, MRPL53, HBS1L, RNF130, RPL29P2, PPP1R10, AVIL, C1orf162, CSTPP1, ZNF23,
RPL13A, LHX6, VEGFB, SERTAD4BP, SSR1, ZFX, MALAT1, KIAA0319, UBE2D4, UBE2D3, PMVK, SMARCD3, OR2A9P, TNFSF14, VAV3, ANGPTL2, PTPN18, RAB22A, RANBP17, C19orf18, MUC2, H2AC14, SPG21, HDDC2, KRT34,
BMP8B, NEDD4L, LOC100506544, LOC149351, C11orf96, GBP4, SLC26A1, LSM3, ZNF654, TRIML2, CASS4, RNF5, HNRNPD, PAGE2, MSX1, CREBL2, NR1D2, DMAC2L, RPS2, FGD4, PF4, DTD1, VGLL3, HPRT1, ERGIC1,
KLHL36, ACTR1B, F13B, C1QTNF2, HOXB13, POLD4, BATF2, FASTKD4, RPL15, CHCHD5, ZNF547, MKKS, RPL23A, TTC3P1, CRTAM, NAB1, C9orf78, SYNPO2, COX20, ACR, FXR1, EIF2B2, VCF2, HPS1, CASP5,
GNL1, TMEM238, SSNA1, MIR9-2HG, FRZB, FBXO25, TTC32, RPF1, BRK1, ANKRD40CL, TMPRSS11B, SNRPB2, GAGE7, STOML3, TNRC18, C19orf12, ZBP1, INO80D, COL11A2, NDUFB6, ITGB1BP1, PNMT, FGF18, PRPH, FBXO9,
TPM4, ONECUT1, BAALC, ZIC5, ATP6AP1L, TMSB15A, HCG18, CFAP70, INPP5A, PRSS3, LOC100287869, ZC3H6, CIMIP2C, POLR2K, SPOPL, WDR49, LRRC17, FUNDC2, HSPB9, SCRN3, SNX31, KRABD5, CFAP68, RBM26-AS1, ARHGAP4,
VWA5B2, TAL2, COL11A1, AIF1L, C6orf15, CENPV, FARP1, KRT36, ZNF271P, SLC49A3, ACYP2, KDSR, IFNA6, IGFLR1, PRKAR2B, VCX2, LOC729970, AGBL4, IFIH1, PAX4, RAX2, FXYD2, TMEM237, LRTM3, HS2ST1,
SLC44A2, TMEM14A, GINS1, ENY2, SHC3, TCAP, SPACA3, NDUFA7, CCL7, LOC100505915, POTEC, LIX1, LSM2, COASY, TMEM116, MAP2K6, COPE, TENT5A, ATP6V1E2, CYBRD1, ABHD14A, GSKIP, BCL6, PLEKHS1, SPAG16,
HDGFL3, CYP26B1, COL4A1, PSMD10, LMF1, SAMD9, EXOSC8, CZIB, SLC2A14, NANOG, HTR5A, PIAS2, TMEM176A, PIERCE1, EMC9, SYNE4, DUSP23, KIF27, IFIT2, SP140L, FAM133B, ZDHHC12, CCDC25, ZNF780B, LY6G5B

Decreased expression (300):
CCDC40, TALDO1, FANCC, IQSEC1, SAMTOR, TERF2IP, CHD1, ZBTB45, DHX35, MED22, SPTAN1, SALL2, PPAT, CBLC, SMC3, DPYD, BTG1, CABP2, LCOR, GPCPD1, OPA1, STK10, DCAF4, SLC9A1, GPSM1,
DPY19L3, CNTRL, PHLDA1, SEC23IP, DLC1, CENPA, MYLK2, SLC9A3-OT1, ZXDC, STOX1, AKAP8, RTF1, ZNF143, ZNF555, MSANTD4, ZNF564, ADCY7, SEMA4F, TWIST1, LDHA, CEP57, HSP90AB1, E2F6, HMGXB4, RAB3GAP2,
MMP16, PLAU, CD244, VEZT, PARD6B, ECT2, CFTR, MTFMT, FOXJ2, SURF4, KLHL15, ACBD3, ADAP2, KDM5B, RPP14, CTSC, TFAP2C, DHX37, UBC, CTTNBP2NL, ELP3, GART, PPIG, TMEM63A, SERINC5,
PRPF38A, CHD7, PYCARD, MCPH1, HSPA8, TUBA4A, TTC21B, PIGU, DCAF1, NCDN, DOCK5, NEIL3, ANKS6, GYPA, SLC25A37, RABGGTB, ZNF641, NCLN, ACTRT3, DHX36, TMC7, ARL10, RHOV, CWC25, OPA3,
NME9, POLR1B, EFNA1, VPS53, PTPN23, OLFML1, OCRL, RNF168, SURF6, TP53RK, PNKD, ZNF449, NPEPPS, LINS1, TRIM28, PIEZO1, AGRN, PAXIP1, ZFYVE26, KIF16B, MSX2P1, FAF1, ATXN7L3B, SMC5, NEK8,
SERPINB2, P3H1, ADCK5, SZT2, FBXL12, ARID5B, RBM33, EXOG, CHTF18, TRIM11, MRPS18A, PCDHGB8P, RAET1K, SON, NAGPA, METTL3, WDR81, PSMD12, YARS2, SPICE1, LINC02693, RAD50, NADSYN1, ZNF619, KTI12,
IGFBP4, MED17, MRPS26, XRCC5, GSR, SERPINB9, SLC12A4, ZNF543, NGDN, HEATR6, CEP164, RNF216P1, ARL14, ZNF48, SLC17A2, ATP6V0A2, ZNF818P, ZNF812P, INA, SULT4A1, CSTF2, RREB1, FANCM, HSP90AA1, MSANTD2,
SUOX, DEPTOR, IFRD1, CTDSP2, UBQLN1, METTL1, ANLN, ZNF606, RBM22, FNBP4, ZFTA, L3MBTL2, CPNE5, STX1A, ZNF71, CARD10, PEX13, LOC100507022, ADRA2A, SPEN, WASHC5, HLA-H, COIL, UBA6, C2orf69,
PCDHGB6, ZNF566, PARP16, USP25, POLR1C, BCL2L11, EFNA4, MICB, TUBB3, RFX2, CEP68, PGBD4, SFT2D3, ATP7B, CXCL2, PRKAB2, FAM234B, PLD6, KRT19, ARHGEF10, INTU, HYCC1, NOCT, PRDM1, SPINT1,
TRIP11, KIF2C, DOP1A, BCAR3, TANC1, HCAR1, GOT1, SPINT2, PRKDC, ARHGEF18, ENGASE, SDHAP1, ZNF622, ZDHHC17, AMOT, RIC8B, PARP1, ACE2, ZFYVE16, ZNF510, ABL2, CDC23, NDUFS1, ZUP1, S1PR3,
KLHDC2, NPAT, ABCB1, DYRK2, LOC100130428, ATP6V1B2, ZBTB9, HOTAIR, PCYOX1, MCL1, DDX46, MARCKS, PRAME, TRIM27, RBBP5, MGA, CRH, HYLS1, HTT, ADAMTS9, ROR1, THSD4, LONRF2, UIMC1, NCOA4,
TMEM234, RNASEL, CCNE1, NOP56, FAM185A, GGA2, ZNF26, DEPP1, CLP1, GOSR2, SOX13, USP26, AP5S1, OSR2, DHX33, CLDN16, ASPNAT, FEN1, UCHL5, ZNF93, TOR3A, PANK4, LOC100129138, EPOR, ZNF419
